Organism: Homo sapiens
Source: Enrichr library LINCS L1000 Chem Pert
Set type: genes differentially expressed after treatment with a drug or compound
Resource: https://clue.io/

Up-regulated or higher (10):
CHERP, UBR7, CCNH, ACAA1, ITGBL1, CFTR, MBNL1, OXA1L, HNRNPH2, CTRL

Down-regulated or lower (9):
CD69, POP5, CALY, ZNF821, CASP1, ZNF862, CACNB1, CAV2, ATG3

Set: CPC005 MCF7 6H-dipropyldopamine-10.0
